# Ribociclib_CHP-212

Organism: Homo sapiens
Source: Harmonizome dataset Tahoe Therapeutics Tahoe 100M Perturbation Atlas
Set type: drug perturbation
Association: gene-drug perturbation associations by differential expression of gene following drug perturbation
Measurement: gene expression by RNA-seq

Ribociclib perturbation in CHP-212 cell line (Tahoe Therapeutics)

Increased expression (100):
- HELZ (helicase with zinc finger)
- FAM13A (family with sequence similarity 13 member A)
- NDRG1 (N-myc downstream regulated 1)
- HSP90B1 (heat shock protein 90 beta family member 1)
- VIM (vimentin)
- TOP2A (DNA topoisomerase II alpha)
- P4HA1 (prolyl 4-hydroxylase subunit alpha 1)
- GBE1 (1,4-alpha-glucan branching enzyme 1)
- HSP90AA1 (heat shock protein 90 alpha family class A member 1)
- PTMA (prothymosin alpha)
- IGF2 (insulin like growth factor 2)
- ZNF292 (zinc finger protein 292)
- KDM3A (lysine demethylase 3A)
- WDR45B (WD repeat domain 45B)
- PGK1 (phosphoglycerate kinase 1)
- RPL37A (ribosomal protein L37a)
- OGA (O-GlcNAcase)
- UBR5 (ubiquitin protein ligase E3 component n-recognin 5)
- PFKFB4 (6-phosphofructo-2-kinase/fructose-2,6-biphosphatase 4)
- RBPJ (recombination signal binding protein for immunoglobulin kappa J region)
- FNBP1 (formin binding protein 1)
- DTNA (dystrobrevin alpha)
- ERO1A (endoplasmic reticulum oxidoreductase 1 alpha)
- HMGB2 (high mobility group box 2)
- P4HB (prolyl 4-hydroxylase subunit beta)
- PRRC2C (proline rich coiled-coil 2C)
- NPEPPS (aminopeptidase puromycin sensitive)
- ARID4B (AT-rich interaction domain 4B)
- ESYT2 (extended synaptotagmin 2)
- MEF2A (myocyte enhancer factor 2A)
- SSBP2 (single stranded DNA binding protein 2)
- NAP1L1 (nucleosome assembly protein 1 like 1)
- HSPA5 (heat shock protein family A (Hsp70) member 5)
- DDIT4 (DNA damage inducible transcript 4)
- RTN4 (reticulon 4)
- SOX9 (SRY-box transcription factor 9)
- CENPF (centromere protein F)
- KMT2E (lysine methyltransferase 2E (inactive))
- KMT2C (lysine methyltransferase 2C)
- MXI1 (MAX interactor 1, dimerization protein)
- PRKRIP1 (PRKR interacting protein 1)
- TRA2A (transformer 2 alpha homolog)
- PKM (pyruvate kinase M1/2)
- TOMM20 (translocase of outer mitochondrial membrane 20)
- CNOT1 (CCR4-NOT transcription complex subunit 1)
- CDC27 (cell division cycle 27)
- SCD (stearoyl-CoA desaturase)
- CDK19 (cyclin dependent kinase 19)
- MED13 (mediator complex subunit 13)
- SOS1 (SOS Ras/Rac guanine nucleotide exchange factor 1)
- TTC3 (tetratricopeptide repeat domain 3)
- GOLGA4 (golgin A4)
- ANXA2 (annexin A2)
- TMSB10 (thymosin beta 10)
- NUP58 (nucleoporin 58)
- RPL35A (ribosomal protein L35a)
- GARS1 (glycyl-tRNA synthetase 1)
- PHIP (PHIP subunit of CUL4-Ring ligase complex)
- CD36 (CD36 molecule (CD36 blood group))
- TPR (translocated promoter region, nuclear basket protein)
- B2M (beta-2-microglobulin)
- ENAH (ENAH actin regulator)
- WAC (WW domain containing adaptor with coiled-coil)
- EGLN1 (egl-9 family hypoxia inducible factor 1)
- PIAS1 (protein inhibitor of activated STAT 1)
- WSB1 (WD repeat and SOCS box containing 1)
- ECT2 (epithelial cell transforming 2)
- ZNF207 (zinc finger protein 207)
- ARL6IP1 (ARL6 interacting reticulophagy regulator 1)
- CDH10 (cadherin 10)
- REV3L (REV3 like, DNA directed polymerase zeta catalytic subunit)
- ASPH (aspartate beta-hydroxylase)
- ADGRG6 (adhesion G protein-coupled receptor G6)
- KPNA2 (karyopherin subunit alpha 2)
- PIK3CA (phosphatidylinositol-4,5-bisphosphate 3-kinase catalytic subunit alpha)
- NPM1 (nucleophosmin 1)
- RIOK3 (RIO kinase 3)
- SBF2 (SET binding factor 2)
- DHX9 (DExH-box helicase 9)
- GAPDH (glyceraldehyde-3-phosphate dehydrogenase)
- FBXL20 (F-box and leucine rich repeat protein 20)
- TOP2B (DNA topoisomerase II beta)
- CCNL1 (cyclin L1)
- ACSL3 (acyl-CoA synthetase long chain family member 3)
- SLC2A3 (solute carrier family 2 member 3)
- HILPDA (hypoxia inducible lipid droplet associated)
- HNRNPA3 (heterogeneous nuclear ribonucleoprotein A3)
- SUCO (SUN domain containing ossification factor)
- ASPM (assembly factor for spindle microtubules)
- SF3B1 (splicing factor 3b subunit 1)
- TLK2 (tousled like kinase 2)
- GSPT1 (G1 to S phase transition 1)
- LCORL (ligand dependent nuclear receptor corepressor like)
- TPT1 (tumor protein, translationally-controlled 1)
- RPL34 (ribosomal protein L34)
- ANKRD28 (ankyrin repeat domain 28)
- UBA6 (ubiquitin like modifier activating enzyme 6)
- KCNMA1 (potassium calcium-activated channel subfamily M alpha 1)
- FTL (ferritin light chain)
- STX6 (syntaxin 6)

Decreased expression (100):
FMN1, VCL, NRG1, EXT1, TPST1, NALF1, PTPRD, SYT1, THSD4, KLHL13, PDE3A, LGR5, FRMD4A, LRFN5, TLE4, RNF213, RIGI, LINGO2, ZNF804A, RBMS3, COL4A5, LSAMP, CEMIP, ANTXR1, SIK2,
DDX5, ARID5B, BCAS3, GPC5, GLCCI1, FNDC3A, FAM107B, GREM2, SP100, PSD3, PTPRE, TPM1, ZSWIM6, PTPRK, DNM3, COL1A1, MBD5, MEIS2, PLEKHA5, PRKCA, COL3A1, NPAS2, ZBTB20, TANC1, TCF7L2,
PDE10A, EGR1, RPL3, CACNA2D1, MYH9, NCOA7, NRP1, KLF7, PDZRN3, STK38L, STAT3, ATRNL1, STXBP5, BPTF, CHD9, NFKBIZ, SYNPO2, VMP1, THBS1, NFKB1, NCAM2, SOD2, ITPRID2, DNAH14, TNFRSF19,
IRS1, TRPS1, IFI16, MX1, CD55, COL4A2, MAP1B, RPL4, GRK5, MACF1, BICD1, CACNB2, ADAMTS9, SVIL, PCBP3, EDEM3, STAT1, VGF, AEBP2, MYO1E, ADAMTS1, CNTN4, AHI1, LIMCH1, DGKH
